Berberine (chloride hydrate)_CFPAC-1
Homo sapiens, Harmonizome dataset Tahoe Therapeutics Tahoe 100M Perturbation Atlas

Berberine (chloride hydrate) perturbation in CFPAC-1 cell line (Tahoe Therapeutics)

Set type: drug perturbation
Association: gene-drug perturbation associations by differential expression of gene following drug perturbation
Measurement: gene expression by RNA-seq

Increased expression (100):
- TSC22D2 (TSC22 domain family member 2)
- FNDC3B (fibronectin type III domain containing 3B)
- SPTBN1 (spectrin beta, non-erythrocytic 1)
- IGFBP3 (insulin like growth factor binding protein 3)
- FTH1 (ferritin heavy chain 1)
- SPAG9 (sperm associated antigen 9)
- HSP90B1 (heat shock protein 90 beta family member 1)
- ERO1A (endoplasmic reticulum oxidoreductase 1 alpha)
- ADAM9 (ADAM metallopeptidase domain 9)
- ERRFI1 (ERBB receptor feedback inhibitor 1)
- FHIP1A (FHF complex subunit HOOK interacting protein 1A)
- APLP2 (amyloid beta precursor like protein 2)
- AKAP12 (A-kinase anchoring protein 12)
- PDIA3 (protein disulfide isomerase family A member 3)
- HSP90AB1 (heat shock protein 90 alpha family class B member 1)
- BIRC3 (baculoviral IAP repeat containing 3)
- POTEF (POTE ankyrin domain family member F)
- LMO7 (LIM domain 7)
- CXCL8 (C-X-C motif chemokine ligand 8)
- ELL2 (elongation factor for RNA polymerase II 2)
- FAM13A (family with sequence similarity 13 member A)
- RBPJ (recombination signal binding protein for immunoglobulin kappa J region)
- HELZ (helicase with zinc finger)
- KMT2E (lysine methyltransferase 2E (inactive))
- SEMA3C (semaphorin 3C)
- AKAP13 (A-kinase anchoring protein 13)
- GPCPD1 (glycerophosphocholine phosphodiesterase 1)
- EFNA5 (ephrin A5)
- HILPDA (hypoxia inducible lipid droplet associated)
- PABPC1 (poly(A) binding protein cytoplasmic 1)
- P4HB (prolyl 4-hydroxylase subunit beta)
- RIMKLB (ribosomal modification protein rimK like family member B)
- KDM5B (lysine demethylase 5B)
- UBA6 (ubiquitin like modifier activating enzyme 6)
- TANC2 (tetratricopeptide repeat, ankyrin repeat and coiled-coil containing 2)
- MAP4K4 (mitogen-activated protein kinase kinase kinase kinase 4)
- CCNL1 (cyclin L1)
- FNBP1L (formin binding protein 1 like)
- RCOR1 (REST corepressor 1)
- GPRC5A (G protein-coupled receptor class C group 5 member A)
- MYO1B (myosin IB)
- BRD2 (bromodomain containing 2)
- PCBP2 (poly(rC) binding protein 2)
- HIVEP2 (HIVEP zinc finger 2)
- PPARD (peroxisome proliferator activated receptor delta)
- KYNU (kynureninase)
- EZR (ezrin)
- NAMPT (nicotinamide phosphoribosyltransferase)
- STRN3 (striatin 3)
- WSB1 (WD repeat and SOCS box containing 1)
- GRB10 (growth factor receptor bound protein 10)
- HNRNPC (heterogeneous nuclear ribonucleoprotein C)
- CCNY (cyclin Y)
- FXR1 (FMR1 autosomal homolog 1)
- NR3C1 (nuclear receptor subfamily 3 group C member 1)
- ITGB1 (integrin subunit beta 1)
- CD55 (CD55 molecule (Cromer blood group))
- ZSWIM6 (zinc finger SWIM-type containing 6)
- DYRK1A (dual specificity tyrosine phosphorylation regulated kinase 1A)
- GAREM1 (GRB2 associated regulator of MAPK1 subtype 1)
- VEGFA (vascular endothelial growth factor A)
- UBASH3B (ubiquitin associated and SH3 domain containing B)
- SGMS2 (sphingomyelin synthase 2)
- DST (dystonin)
- TFG (trafficking from ER to golgi regulator)
- RIOK3 (RIO kinase 3)
- MEF2A (myocyte enhancer factor 2A)
- PLOD2 (procollagen-lysine,2-oxoglutarate 5-dioxygenase 2)
- RAB1A (RAB1A, member RAS oncogene family)
- USP3 (ubiquitin specific peptidase 3)
- PHF3 (PHD finger protein 3)
- LDHA (lactate dehydrogenase A)
- WAC (WW domain containing adaptor with coiled-coil)
- SUCO (SUN domain containing ossification factor)
- SRP54 (signal recognition particle 54)
- AREG (amphiregulin)
- MKLN1 (muskelin 1)
- NFAT5 (nuclear factor of activated T cells 5)
- PDZD8 (PDZ domain containing 8)
- UBC (ubiquitin C)
- MAP1LC3B (microtubule associated protein 1 light chain 3 beta)
- ANXA1 (annexin A1)
- EPS8 (EGFR pathway substrate 8, signaling adaptor)
- COPA (coat protein complex I subunit alpha)
- DHX15 (DEAH-box helicase 15)
- CTNNA1 (catenin alpha 1)
- SLC5A3 (solute carrier family 5 member 3)
- BCAR3 (BCAR3 adaptor protein, NSP family member)
- HOOK2 (hook microtubule tethering protein 2)
- ATP1B1 (ATPase Na+/K+ transporting subunit beta 1)
- NUP58 (nucleoporin 58)
- SYNE2 (spectrin repeat containing nuclear envelope protein 2)
- TBL1XR1 (TBL1X/Y related 1)
- DSCAM (DS cell adhesion molecule)
- EPAS1 (endothelial PAS domain protein 1)
- PAPOLA (poly(A) polymerase alpha)
- YTHDC1 (YTH N6-methyladenosine RNA binding protein C1)
- ABL2 (ABL proto-oncogene 2, non-receptor tyrosine kinase)
- GCLC (glutamate-cysteine ligase catalytic subunit)
- MORF4L2 (mortality factor 4 like 2)

Decreased expression (100):
MT2A, TMSB10, HLA-B, LAMB3, PTMA, TPT1, B2M, RPLP1, ISG15, RPL23, RPL35A, VIM, ACTG1, RPL19, EIF1, LAMC2, KRT19, MT1X, IFI27, COXFA4L3, MMP7, RPS29, RPS8, TMSB4X, RPS21,
RPS19, KLF6, RPL34, RPS3, GAPDH, PLAUR, CP, TM4SF1, IFI6, RPL9, S100A6, RPS14, S100A10, RPS27A, RPS23, RPL37A, RPS24, RPL11, SLC38A1, EGR1, MAML2, HLA-E, RPS25, RPS27, RPL31,
RPL12, RPL37, RPLP2, ARL6IP1, RPL36AL, IFITM1, FTL, RPS6, S100A11, RACK1, ARPC2, RPL36, RPS12, IFITM3, CNRIP1, ANXA2, RPS17, RPL26, ZMYND8, ADAM8, MUC4, OSMR, FUT8, GCC2, RIN2,
LMNA, RPLP0, PDE4D, PLAT, RPS16, CALM2, RPL18, CAPN2, RPL32, IER3, HLA-C, NCKAP5, RRBP1, SLC25A37, TMEM165, RPL38, PTPRF, LY6E, RPL27, RPL5, RAD51B, HELZ2, NUCKS1, RPL28, RNF213
